Organism: Mus musculus
Source: Enrichr library Gene Perturbations from GEO
Set type: genes differentially expressed after knockdown, knockout, mutation or overexpression of the named gene
Resource: http://www.ncbi.nlm.nih.gov/geo/

Up-regulated or higher (334):
6430706D22Rik, 9530009G21Rik, A330023F24Rik, A730008H23Rik, Adamts3, Adamts1, Adcy1, Agtr1a, Akap5, Alg14, Alox5, Angpt1, Ankrd1, Anln, Apoa2, Apold1, Aqp4, Arhgap11a, Arl8a, Arpc5, Arrdc2, Arxes2, Asap3, Asns, Atad2,
Atf3, Atp6v0e2, Aurka, B2m, B3gnt3, BC018473, BC022713, BC028528, BC067074, Bcat2, Bcl6b, Bhlhe40, Bhlhe41, Bst2, Btg2, Bub1, Bub1b, Ca3, Cacna1s, Carns1, Ccdc124, Ccdc91, Ccl2, Ccl7, Ccna2,
Ccnb1, Ccnb1ip1, Ccnb2, Ccnd1, Ccnd2, Ccne2, Ccrl2, Cd300ld5, Cd59a, Cd59b, Cd68, Cd84, Cdca8, Cdsn, Cebpb, Celsr1, Ces2e, Cfap96, Ciart, CK137956, Ckap2l, Colq, Cpa3, Cxcl9, Cyct,
Cyfip2, Cyp2d40, D17H6S56E-5, D3Ertd751e, D630028G08Rik, Dbp, Dcun1d1, Ddias, Dedd2, Dennd5a, Depp1, Dlc1, Dnaja1, Dnajb1, Dusp1, Dusp6, Dynll1, Egf, Egr1, Egr2, Elovl7, Hlf, Errfi1, Esm1, F830045P16Rik,
Fah, Fam237b, Fcer1g, Fcgr3, Fgf16, Fgl1, Fos, Fosl2, Frem2, Fscb, Fscn1, Fut9, Fzd8, Gabrg3, Garin4, Gas5, Gcnt1, Gdpd3, Gm1549, Gm28042, Gm4841, Gm7609, Gpr137b, Gpr75, Gramd1b,
H2-K1, H2-Q5, H2-Q6, H2-Q7, H2-Q8, H2-T24, Haus8, Hddc3, Hmmr, Hsd17b7, Hspa12a, Hspa1b, Htr2a, I830077J02Rik, Ier2, Ifi209, Ifi213, Ifi44, Ifi47, Ifit1, Ifit2, Ifit3, Il15, Inpp4b, Ints10,
Ip6k3, Iqgap3, Irf7, Irf9, Irgm2, Jun, Junb, Kcna4, Kcnj14, Kcnq5, Kdm5d, Kif5c, Klf2, Klf6, Klhdc8a, Klk1b22, Knl1, Kntc1, Kpna2, Krt222, Lad1, Lamc2, Lgals3bp, Lgi1, Lgr6,
Lncpint, Lrrc4b, Lsm3, Lsm4, Lsm8, Ly9, Lypd8l, Lyrm7, Manba, Map1a, Map2k6, Mboat2, Mccc1, Mcm2, Mcm5, Mcm6, Mcm8, Meig1, Mir29b-2, Mir29c, Mir344, Mki67, Mpv17l, Mrap, Mrpl55,
Mrps35, Mtfr2, Mtss1, Myef2l, Myh9, Naa16, Nckap5, Nedd1, Nfe2l2, Nova1, Nppa, Nr4a1, Nr4a3, Nrarp, Nuf2, Oasl2, Or2v2, Or7d9, Or7e176, Orc6, Osbpl6, Pcolce2, Pde11a, Pdgfc, Per1,
Per2, Per3, Pfkp, Phlda1, Phlda3, Pilrb1, Pirt, Pkd2l2, Pkig, Pla2g2d, Plaat1, Plekha7, Plk3, Plk4, Pnet-ps, Rbp7, Potefam3a, Ppat, Ppil1, Ppp1r10, Ppwd1, Prcp, Prim1, Prkn, Prnd,
Ptgs2, Pttg1, Racgap1, Rad51b, Rbbp8, Rbm3, Ret, Rftn1, Rgs2, Rgs6, Ripor2, Zfp36, Rpl34, Rps13, Rrm2, Rtn4rl1, Scd4, Scin, Sec23b, Sema4d, Serpine1, Sfxn4, Sh2d4a, Shcbp1, Shisa4,
Sik1, Ska3, Skint8, Slc16a12, Slc22a3, Slc25a25, Slc25a31, Slc38a1, Slc5a3, Slc9a3, Snora23, Snord14d, Snord14e, Snord37, Snord61, Socs2, Sorcs2, Spag5, Spc25, Spry4, Spta1, Stc1, Suv39h2, Sv2a, Tcap,
Ten1, Tet2, Tfrc, Tgtp1, Thbs1, Thsd7a, Timeless, Timm17a, Tlcd4, Tle1, Tm4sf1, Tmem245, Tmem71, Tmem82, Tmx1, Tnfrsf10b, Tob2, Top2a, Tor1aip2, Trpm3, Ttc3, Ucp2, Ush1c, Usp2, Utp18,
Vcf2, Wdr76, Wdr83os, Wfdc1, Xlr, Zfp366, Zfp46, Zfp950, Zfp983

Down-regulated or lower (265):
2310002L09Rik, 2410024N13Rik, 4933409K07Rik, 9130008F23Rik, A530040E14Rik, Abca6, Abhd1, Abhd3, Acad12, Ace2, Acot1, Acsm5, Adam19, Adam22, Adamts15, Adh1, Aff2, Agt, Ahr, AI837181, Aim2, Alad, Aldob, Alpk1, Amy1,
Ankrd45, Ano5, Ap1s2, Apobec3, Apod, Aqp8, Arhgef19, Armh4, Asah2, Aspa, Bcl6, Best3, Bin3, Bmal1, Bmp2, C1qtnf7, Cacna1h, Calr3, Cbx7, Ccl6, Ccl9, Ccr1, Ccr2, Ccr5, Cd14,
Cd163, Cd209f, Cd46, Cdh19, Cdk5rap1, Cdo1, Cers6, Cfap69, Clybl, Cnmd, Cnn1, Cnot8, Cntn2, Colec12, Coro1c, Cpxm2, Crb1, Csdc2, Ctla4, Ctsf, Cxadr, Cyb5a, Cyp1a1, Cyp2d22, Cytl1,
D730005E14Rik, Dct, Dgke, Dhrs7c, Dnajc3, Doc2g, Dus4l, Ednra, Efhd1, Esco1, Exd1, Exo5, Fam124b, Fam161b, Fbxo31, Fbxo44, Fkbp5, Fmo2, Fmo5, Fn3k, Fv1, Fzd7, G730007D18Rik, Gabra1, Gabrr2,
Gbp2b, Gfra3, Gm12250, Gm2192, Gnai1, Grm1, Gsap, Gstm6, Gstp2, H19, H1f2, Hal, Haus7, Hcn1, Hdhd3, Hmgcs2, Homer2, Htra3, Htra4, Ifi202b, Ift27, Il22b, Inmt, Isyna1, Itpr2,
Josd2, Kcnd2, Kcnj11, Kcnt2, Kcnv2, Kdm8, Kif5b, Klhl22, Lcmt2, Lcn2, Lgals8, Lox, Lpin1, Lratd2, Lrg1, Lrrcc1, Lvrn, Gck, Map6, Mapda, Medag, Megf9, Meox1, Mettl21e, Mgst1,
Micu3, Mid1, Miip, Mios, Mir199a-2, Mir382, Mir490, Mir675, Mmp28, Mpp7, Mrm3, Ms4a4a, Mt2, Mtr, Myh11, Myl1, Myl9, Myoc, Myrfl, Nfil3, Nlrp1c-ps, Noazfp, Nppb, Nudt8, Ocel1,
Olfml2b, Or8g2, Osr1, Palm, Pbld1, Pcdhb11, Pcdhb3, Pcdhb6, Pcgf6, Pcsk6, Pdk4, Pdlim3, Pgm2l1, Pi16, Pim1, Pisd-ps3, Pkhd1l1, Plp1, Pm20d1, Polr1b, Polr3g, Ppbp, Prkcq, Prnp, Prodh,
Prune2, Ptchd3, Ptgds, Ptk2b, Pyroxd2, Rab40b, Rabgap1l, Rabl2, Rasl10a, Rasl11b, Rassf9, Rcan1, Retsat, Rhd, Rnase1, Rnf157, Rpl34-ps1, Rrad, Rsad2, Rtl3, Sbk2, Scn4b, Shisa6, Slc17a7, Slc29a2,
Slc39a14, Slc40a1, Snrpe, Xdh, Spock2, St3gal5, Tac1, Tagln, Thg1l, Timcc, Tlr6, Tmem100, Tmem41a, Tmprss13, Tmtc1, Tnip1, Trappc5, Trhde, Trim12a, Trim30d, Trim5, Trim72, Trmt10a, Tspan5, Ttc38,
Vsig4, Wfikkn2, Wif1, Zbtb16, Zbtb35, Zdhhc2, Zfp125, Zfp52, Zfp868, Zfp933, Zfp943, Zfp982, Zim1, Zscan20, Zscan30

Set: Ppif KO mouse GSE23028 sample 72
Study: GSE23028
